BRD-U64521890_XMD16-144_SKBR3_3_h_1.11_um
Homo sapiens, Harmonizome dataset LINCS L1000 CMAP Signatures of Differentially Expressed Genes for Small Molecules

Set type: small molecule perturbation
Association: gene-small molecule associations by differential expression of gene following small molecule perturbation
Measurement: gene expression by L1000 assay

Increased expression (19):
- RPS4Y1 (ribosomal protein S4 Y-linked 1)
- HSPA2 (heat shock protein family A (Hsp70) member 2)
- NOTCH2 (notch receptor 2)
- H2BC12 (H2B clustered histone 12)
- GNAI1 (G protein subunit alpha i1)
- FLG (filaggrin)
- HOXC6 (homeobox C6)
- DAPK1 (death associated protein kinase 1)
- EGR1 (early growth response 1)
- DNAJB1 (DnaJ heat shock protein family (Hsp40) member B1)
- MT1E (metallothionein 1E)
- CAV1 (caveolin 1)
- LAMA3 (laminin subunit alpha 3)
- EGR3 (early growth response 3)
- TFF1 (trefoil factor 1)
- HOXA10 (homeobox A10)
- 1060P11.3
- NTS (neurotensin)
- GATA6 (GATA binding protein 6)

Decreased expression (37):
ANXA3 BASP1 CAST CCL2 CD24 CD59 CTSB CYP1B1 DENND2D FAS FKBP11 GABRP GRIA2 HES1 ID3 IGHD IGKV1-5 INHBB KRT18 KRT23 KRT7 LRIG1 LTF MBOAT2 PAX5
PIK3R1 RUNX1T1 SDC2 SEL1L3 SLPI SORBS2 SORL1 SPP1 TFPI2 TSKU VAV3 VTCN1
